Organism: Homo sapiens
Source: Harmonizome dataset Carcinogenome Chemical Perturbation Carcinogenicity Signatures
Set type: small molecule perturbation
Association: gene-small molecule perturbation associations by differential expression of gene following small molecule perturbation
Measurement: gene expression by L1000 assay

Increased expression (20):
- CDPF1 (cysteine rich DPF motif domain containing 1)
- EAPP (E2F associated phosphoprotein)
- BACE2 (beta-secretase 2)
- CCDC85B (coiled-coil domain containing 85B)
- CSK (C-terminal Src kinase)
- RAB21 (RAB21, member RAS oncogene family)
- NOTCH1 (notch receptor 1)
- GFOD1 (Gfo/Idh/MocA-like oxidoreductase domain containing 1)
- BZW2 (basic leucine zipper and W2 domains 2)
- C2CD2 (C2 calcium dependent domain containing 2)
- HERC6 (HECT and RLD domain containing E3 ubiquitin protein ligase family member 6)
- CXCR4 (C-X-C motif chemokine receptor 4)
- STIMATE (STIM activating enhancer)
- ANO1 (anoctamin 1)
- RALGDS (ral guanine nucleotide dissociation stimulator)
- INPP4B (inositol polyphosphate-4-phosphatase type II B)
- CTSL (cathepsin L)
- PPARG (peroxisome proliferator activated receptor gamma)
- CLPX (caseinolytic mitochondrial matrix peptidase chaperone subunit X)
- ABHD4 (abhydrolase domain containing 4, N-acyl phospholipase B)

Decreased expression (19):
HSD17B11, EGF, PLEKHJ1, SLC35F2, STUB1, ST6GALNAC2, ANKRD10, MAP7, RGS2, ELAC2, PCCB, ACOT9, TSPAN4, DNAJA3, NUP62, HMG20B, CCNB2, CLTB, ZW10

Gene set: CRCGN012_HEPG2_24H:M17
2,2',5,5'-tetrachlorobenzidine 2.5 um perturbation at 24 h in HEPG2 (Carcinogenome)
